# CPC015 MCF7 6H-selamectin-10.0

Organism: Homo sapiens
Source: Enrichr library LINCS L1000 Chem Pert
Set type: genes differentially expressed after treatment with a drug or compound
Resource: https://clue.io/

Up-regulated or higher (15):
- CALCRL (calcitonin receptor like receptor)
- SNCA (synuclein alpha)
- GYS1 (glycogen synthase 1)
- C5 (complement C5)
- IL17RC (interleukin 17 receptor C)
- ATPAF2 (ATP synthase mitochondrial F1 complex assembly factor 2)
- BRCA2 (BRCA2 DNA repair associated)
- DBP (D-box binding PAR bZIP transcription factor)
- STUB1 (STIP1 homology and U-box containing protein 1)
- MAIP1 (matrix AAA peptidase interacting protein 1)
- ADCY2 (adenylate cyclase 2)
- FBXL12 (F-box and leucine rich repeat protein 12)
- CYB561 (cytochrome b561)
- COQ8A (coenzyme Q8A)
- STX1A (syntaxin 1A)

Down-regulated or lower (8):
PDE4DIP, KAT8, DCAF8, HTR5A, PLEKHH3, BTD, GNAI3, IL16
